Gene set: Bendamustine_NCI-H1792
Species: Homo sapiens
Database: Harmonizome dataset Tahoe Therapeutics Tahoe 100M Perturbation Atlas
Description: Bendamustine perturbation in NCI-H1792 cell line (Tahoe Therapeutics)
Set type: drug perturbation
Association: gene-drug perturbation associations by differential expression of gene following drug perturbation
Measurement: gene expression by RNA-seq

Increased expression (100):
POTEF PCBP2 HSP90AB1 ITPR1 CAMK1D FTH1 CDH13 FN1 HSP90AA1 ATP13A3 WAC MEF2A RBPJ HNRNPA1 FAM20C UBA6 PTK2 CTNNA1 PGK1 QKI MYH9 TNIP1 RNF145 NPM1 GPRC5A
YWHAG ANKRD11 RAB8B KTN1 KDM1A ARL8B PICALM PKM NAP1L1 BTAF1 RNASE1 DHX15 ICAM1 BHLHE40 EEF1A1 XPO1 UBR5 NFKBIA PPP1R15A CCNY GRB10 ABTB2 PDK3 NUP58 ENO1
RPL3 AGAP1 NFAT5 EIF4G2 BCAT1 ADM EIF3B MAP2K1 RAB21 MATR3 ANO6 FAM13A TMTC1 CTNNBL1 ERO1A CHD1L EIF2AK2 HILPDA HELZ DST ECPAS INSIG2 UBA2 MYO1B HNRNPA2B1
AKAP13 PARP8 GPBP1 COL7A1 CA12 PLOD2 FBN1 ITGB3 BNIP3L HERC3 HNRNPU HUWE1 GARS1 SLC5A3 RIOK3 SERPINE2 PIAS2 SKIC3 MSN FMNL2 TIMP3 LRRFIP2 CXCL5 TRIO HNRNPR

Decreased expression (100):
- GAPDH (glyceraldehyde-3-phosphate dehydrogenase)
- CD55 (CD55 molecule (Cromer blood group))
- CD44 (CD44 molecule (IN blood group))
- HSP90B1 (heat shock protein 90 beta family member 1)
- NAMPT (nicotinamide phosphoribosyltransferase)
- TMSB10 (thymosin beta 10)
- OSMR (oncostatin M receptor)
- EFNA5 (ephrin A5)
- NCOA7 (nuclear receptor coactivator 7)
- BASP1 (brain abundant membrane attached signal protein 1)
- GLCCI1 (glucocorticoid induced 1)
- RBMS3 (RNA binding motif single stranded interacting protein 3)
- SIPA1L1 (signal induced proliferation associated 1 like 1)
- RBM39 (RNA binding motif protein 39)
- MT2A (metallothionein 2A)
- PDE4D (phosphodiesterase 4D)
- CANX (calnexin)
- KLF6 (KLF transcription factor 6)
- H1-0 (H1.0 linker histone)
- SEC31A (SEC31 homolog A, COPII component)
- ABL2 (ABL proto-oncogene 2, non-receptor tyrosine kinase)
- HSPA5 (heat shock protein family A (Hsp70) member 5)
- AKAP9 (A-kinase anchoring protein 9)
- ZMYND8 (zinc finger MYND-type containing 8)
- SPRED2 (sprouty related EVH1 domain containing 2)
- ZBTB20 (zinc finger and BTB domain containing 20)
- USP34 (ubiquitin specific peptidase 34)
- BPTF (bromodomain PHD finger transcription factor)
- TMEM263 (transmembrane protein 263)
- NPC1 (NPC intracellular cholesterol transporter 1)
- NTN4 (netrin 4)
- GOLGA4 (golgin A4)
- RPS19 (ribosomal protein S19)
- PITPNC1 (phosphatidylinositol transfer protein cytoplasmic 1)
- TFPI (tissue factor pathway inhibitor)
- SBF2 (SET binding factor 2)
- RPLP1 (ribosomal protein lateral stalk subunit P1)
- LMAN1 (lectin, mannose binding 1)
- IER3 (immediate early response 3)
- FTL (ferritin light chain)
- AHNAK (AHNAK nucleoprotein)
- COXFA4L3 (cytochrome c oxidase associated subunit FA4L3)
- IMMP2L (inner mitochondrial membrane peptidase subunit 2)
- CSGALNACT1 (chondroitin sulfate N-acetylgalactosaminyltransferase 1)
- NRP1 (neuropilin 1)
- IQGAP1 (IQ motif containing GTPase activating protein 1)
- KDM2A (lysine demethylase 2A)
- EGR1 (early growth response 1)
- CXCL8 (C-X-C motif chemokine ligand 8)
- RAB1A (RAB1A, member RAS oncogene family)
- ELL2 (elongation factor for RNA polymerase II 2)
- HIF1A (hypoxia inducible factor 1 subunit alpha)
- EIF1 (eukaryotic translation initiation factor 1)
- KYNU (kynureninase)
- RAD51B (RAD51 paralog B)
- GCC2 (GRIP and coiled-coil domain containing 2)
- ARHGAP5 (Rho GTPase activating protein 5)
- EXT1 (exostosin glycosyltransferase 1)
- RB1CC1 (RB1 inducible coiled-coil 1)
- P4HB (prolyl 4-hydroxylase subunit beta)
- IFI16 (interferon gamma inducible protein 16)
- DAAM1 (dishevelled associated activator of morphogenesis 1)
- ANKRD17 (ankyrin repeat domain 17)
- RAB5A (RAB5A, member RAS oncogene family)
- MYO9A (myosin IXA)
- SYAP1 (synapse associated protein 1)
- ZEB2 (zinc finger E-box binding homeobox 2)
- RPL35A (ribosomal protein L35a)
- BRIP1 (BRCA1 interacting DNA helicase 1)
- SDK1 (sidekick cell adhesion molecule 1)
- TM4SF1 (transmembrane 4 L six family member 1)
- PRELID2 (PRELI domain containing 2)
- CYP1B1 (cytochrome P450 family 1 subfamily B member 1)
- ZSWIM6 (zinc finger SWIM-type containing 6)
- PABPC1 (poly(A) binding protein cytoplasmic 1)
- ANKRD28 (ankyrin repeat domain 28)
- RPL32 (ribosomal protein L32)
- MAML2 (mastermind like transcriptional coactivator 2)
- MORF4L2 (mortality factor 4 like 2)
- OGA (O-GlcNAcase)
- NIPBL (NIPBL cohesin loading factor)
- ZFP91 (ZFP91 zinc finger protein, atypical E3 ubiquitin ligase)
- ZC3H12C (zinc finger CCCH-type containing 12C)
- CCDC88A (coiled-coil and HOOK domain protein 88A)
- LRCH3 (leucine rich repeats and calponin homology domain containing 3)
- SERPINB9 (serpin family B member 9)
- BTG1 (BTG anti-proliferation factor 1)
- HEG1 (heart development protein with EGF like domains 1)
- MON2 (MON2 regulator of endosome-to-Golgi trafficking)
- SEMA3A (semaphorin 3A)
- MYO1E (myosin IE)
- ZBTB38 (zinc finger and BTB domain containing 38)
- AOPEP (aminopeptidase O (putative))
- AKAP12 (A-kinase anchoring protein 12)
- CSNK1A1 (casein kinase 1 alpha 1)
- RPS24 (ribosomal protein S24)
- RPL23 (ribosomal protein L23)
- NDRG1 (N-myc downstream regulated 1)
- SEC22A (SEC22 homolog A, vesicle trafficking protein)
- MARCKS (myristoylated alanine rich protein kinase C substrate)
